Organism: Homo sapiens
Source: Enrichr library LINCS L1000 Chem Pert
Set type: genes differentially expressed after treatment with a drug or compound
Resource: https://clue.io/

Up-regulated or higher (6):
C6orf62 CCKAR FKBP1A GLO1 LILRA6 PTPRA

Down-regulated or lower (7):
IL22RA1 CBFA2T2 ANO10 MELK GAR1 ZNF586 IFI44L

Gene list: CPC012 A375 6H-BRD-K27170250-10.0
